Gene list: Adenine_NCI-H2122
Species: Homo sapiens
Database: Harmonizome dataset Tahoe Therapeutics Tahoe 100M Perturbation Atlas
Description: Adenine perturbation in NCI-H2122 cell line (Tahoe Therapeutics)
Set type: drug perturbation
Association: gene-drug perturbation associations by differential expression of gene following drug perturbation
Measurement: gene expression by RNA-seq

Increased expression (100):
BACE2, DSCAM, ZC3HAV1, NCOA3, RIGI, IFIT2, FNDC3B, ELL2, KYNU, NAMPT, SMURF1, HERC4, ABHD17C, CTNNA1, CD55, DCBLD2, DST, RICTOR, UBE2D3, EFNA5, HIVEP2, HNRNPC, PGK1, PDE4D, BBX,
ATP2B4, KDM6A, IGF1R, EGFR, NR3C1, GPC6, IFIH1, IFIT3, NPAS2, MACF1, DTNA, TEAD1, LGALS3, PTEN, SMAD2, RAB8B, PITPNC1, LIMCH1, TXNIP, KANSL1, MYO5B, FAT1, GSK3B, ZNF292, SVIL,
MAP4K4, BPTF, H1-0, MAML3, MCTP2, JMJD1C, ACTN4, EIF3A, SLC7A2, SEMA3A, NPTN, GPCPD1, SRGAP1, BCL2L1, NEK7, TBC1D22A, PABPC1, EPS8, ANXA11, ARID4B, ARHGAP21, ZNFX1, ZBTB20, PM20D1, PELI1,
ATXN1, AKAP13, LAMA4, NDRG1, SOS1, AFF1, YTHDC1, PRDM1, MBD5, MKLN1, FN1, DICER1, VMP1, FNDC3A, SYNE2, ERC2, P4HA1, EXOC6B, LCOR, SENP6, CDK6, TCF12, CHD1, EEF2, DHX15

Decreased expression (100):
- ITGA2 (integrin subunit alpha 2)
- ATP2C2 (ATPase secretory pathway Ca2+ transporting 2)
- SAMD4A (sterile alpha motif domain containing 4A)
- SEMA3C (semaphorin 3C)
- CEMIP (cell migration inducing hyaluronidase 1)
- PLAUR (plasminogen activator, urokinase receptor)
- COL6A3 (collagen type VI alpha 3 chain)
- SLC24A3 (solute carrier family 24 member 3)
- TPT1 (tumor protein, translationally-controlled 1)
- ADGRB3 (adhesion G protein-coupled receptor B3)
- TC2N (tandem C2 domains, nuclear)
- RAB11FIP1 (RAB11 family interacting protein 1)
- INPP4B (inositol polyphosphate-4-phosphatase type II B)
- ARFGEF1 (ARF guanine nucleotide exchange factor 1)
- HMGA2 (high mobility group AT-hook 2)
- KLF5 (KLF transcription factor 5)
- RPLP1 (ribosomal protein lateral stalk subunit P1)
- IQGAP1 (IQ motif containing GTPase activating protein 1)
- ANXA2 (annexin A2)
- GRB10 (growth factor receptor bound protein 10)
- CD59 (CD59 molecule (CD59 blood group))
- SGMS2 (sphingomyelin synthase 2)
- MDM2 (MDM2 proto-oncogene)
- MT2A (metallothionein 2A)
- RBM47 (RNA binding motif protein 47)
- RPL37A (ribosomal protein L37a)
- TRIP11 (thyroid hormone receptor interactor 11)
- NALF1 (NALCN channel auxiliary factor 1)
- VCL (vinculin)
- ABCG1 (ATP binding cassette subfamily G member 1)
- CLIP2 (CAP-Gly domain containing linker protein 2)
- RESF1 (retroelement silencing factor 1)
- SLC8A1 (solute carrier family 8 member A1)
- SHB (SH2 domain containing adaptor protein B)
- MMP1 (matrix metallopeptidase 1)
- MEF2A (myocyte enhancer factor 2A)
- OXR1 (oxidation resistance 1)
- CMIP (c-Maf inducing protein)
- AFDN (afadin, adherens junction formation factor)
- SDCBP2 (syndecan binding protein 2)
- BRIP1 (BRCA1 interacting DNA helicase 1)
- BTG1 (BTG anti-proliferation factor 1)
- NFE2L2 (NFE2 like bZIP transcription factor 2)
- RPS21 (ribosomal protein S21)
- RPS24 (ribosomal protein S24)
- MMAB (metabolism of cobalamin associated B)
- RBMS3 (RNA binding motif single stranded interacting protein 3)
- KLF3 (KLF transcription factor 3)
- PRKG1 (protein kinase cGMP-dependent 1)
- VGLL3 (vestigial like family member 3)
- ANKHD1 (ankyrin repeat and KH domain containing 1)
- FBN1 (fibrillin 1)
- PLOD2 (procollagen-lysine,2-oxoglutarate 5-dioxygenase 2)
- PAPOLA (poly(A) polymerase alpha)
- MAP4 (microtubule associated protein 4)
- CLDN4 (claudin 4)
- SLC35A3 (solute carrier family 35 member A3)
- YME1L1 (YME1 like 1 ATPase)
- DNAJC3 (DnaJ heat shock protein family (Hsp40) member C3)
- MAML2 (mastermind like transcriptional coactivator 2)
- ABI3BP (ABI family member 3 binding protein)
- ERRFI1 (ERBB receptor feedback inhibitor 1)
- WARS1 (tryptophanyl-tRNA synthetase 1)
- SENP5 (SUMO specific peptidase 5)
- PPP2R2C (protein phosphatase 2 regulatory subunit Bgamma)
- TPCN1 (two pore segment channel 1)
- VEZT (vezatin, adherens junctions transmembrane protein)
- NT5C2 (5'-nucleotidase, cytosolic II)
- ADM (adrenomedullin)
- RPS27A (ribosomal protein S27a)
- KRT17 (keratin 17)
- FTL (ferritin light chain)
- ERN1 (endoplasmic reticulum to nucleus signaling 1)
- S100A9 (S100 calcium binding protein A9)
- EPB41L5 (erythrocyte membrane protein band 4.1 like 5)
- ITGA3 (integrin subunit alpha 3)
- UBE2H (ubiquitin conjugating enzyme E2 H)
- SNX14 (sorting nexin 14)
- RPL34 (ribosomal protein L34)
- OFD1 (OFD1 centriole and centriolar satellite protein)
- SLC20A2 (solute carrier family 20 member 2)
- CD44 (CD44 molecule (IN blood group))
- RPL11 (ribosomal protein L11)
- RBM10 (RNA binding motif protein 10)
- NEDD4L (NEDD4 like E3 ubiquitin protein ligase)
- HM13 (histocompatibility minor 13)
- IER3 (immediate early response 3)
- FTH1 (ferritin heavy chain 1)
- YWHAZ (tyrosine 3-monooxygenase/tryptophan 5-monooxygenase activation protein zeta)
- CEACAM5 (CEA cell adhesion molecule 5)
- ACTG1 (actin gamma 1)
- TJP2 (tight junction protein 2)
- PALLD (palladin, cytoskeletal associated protein)
- OCLN (occludin)
- HSPA5 (heat shock protein family A (Hsp70) member 5)
- FNBP1 (formin binding protein 1)
- NRP1 (neuropilin 1)
- CNKSR3 (CNKSR family member 3)
- PAG1 (phosphoprotein membrane anchor with glycosphingolipid microdomains 1)
- KRT18 (keratin 18)
